Organism: Homo sapiens
Source: Harmonizome dataset CM4AI KOLF21J CRISPRi Gene Perturbation Atlas
Set type: gene perturbation
Association: gene-gene perturbation associations by differential expression of gene A following perturbation of gene B
Measurement: gene expression by RNA-seq

Increased expression (201):
NTRK2, EPPIN, PKP1, HES3, TOMM20L, IFI44L, OR10A6, OR2AG1, ZNF560, UGT1A8, UGT1A6, TSSK4, ASB15, FGD2, SLC26A1, BSND, CABP4, AKR1C2, MAGEA4, FFAR4, PAX3, APOA2, F2, CX3CR1, RPS3A,
GNRHR, HBZ, NAA11, TBATA, SULT6B1, TMEM72, GUCY2F, GFAP, BATF, RSPO1, SLC30A2, GPR26, TAL2, TAL1, TRPV6, MYO1G, SPATA31H1, GBP6, ZNF727, ST6GALNAC1, PNLIPRP3, HTRA4, OR6C68, SLC2A5, SMPX,
ERVW-1, H1-6, C8orf90, ACP4, ARMH2, TEX13C, VXN, CCDC198, SLURP2, FAM240B, FAM228A, C15orf62, ARL14EPL, ANXA10, OR8D4, NXPE4, ACKR5, OAS1, SLFN14, LIPF, TAS2R3, ANXA13, LRIT3, CSAG1, CCDC42,
SOAT2, ABCB11, GPR83, TIMD4, HAPLN1, TACSTD2, NCBP2L, SP5, C2orf66, SMIM22, ESAM, TEKT2, ANKS4B, CLPS, FBXO40, KRT13, CEACAM16, PDCD1, PRSS57, FBXO47, VWA7, PRF1, TFAP2D, ADAMDEC1, ANKRD66,
KAZALD1, KCNS2, KLHL1, CD53, POU2AF1, COX6A2, TTC9B, ERICH3, FOXE1, C5AR2, GH2, ZC3H11D, CACNG3, ICAM2, CLEC9A, SCNN1B, GPR62, LHX9, DEFB135, CH25H, MOG, SAMD7, LRRC15, CHRM4, UBD,
EGR4, OR14A2, CD80, FOXP3, EGR3, TMPRSS13, SPATA9, PF4V1, OR1F1, SMPDL3A, ABCE1, SHROOM3, UTP20, SNTG1, ABI3, KCNG2, SCMH1, GRINA, CFAP95, PFDN5, TRIM71, MAP3K2, KIF13B, DTWD1, HTR7,
RAC1, NUDT11, PEX3, WEE1, MRPS10, EEIG1, ILDR1, MAGEL2, SERPINE1, HSD17B1, LOC124903233, ZAN, CSTL1, ACTR6, SERINC2, HCRT, PLEC, CEP290, VPS26B, MEIKIN, TMEM176A, SMIM11, CDC42SE2, ASAH2B, RTF1,
TSPAN19, COX7B, ZNF341, STRN, CNGA1, HLA-DMB, NKAIN4, ZNRF2, SLC1A4, MYL9, RBM8A, SEMA4B, TMEM243, GPC5, CLIC1, AGAP4, MSH4, CCNT2, PLEKHG5, AVIL, RUNX3, RFC2, NPDC1, CHPF, JUNB,
XRRA1

Decreased expression (107):
- FBXL22 (F-box and leucine rich repeat protein 22)
- NLRP1 (NLR family pyrin domain containing 1)
- PFN4 (profilin family member 4)
- SPOCK2 (SPARC (osteonectin), cwcv and kazal like domains proteoglycan 2)
- PCDHGB1 (protocadherin gamma subfamily B, 1)
- ZACN (zinc activated ion channel)
- SERF1A (small EDRK-rich factor 1A)
- KCNK9 (potassium two pore domain channel subfamily K member 9)
- ZMYND10 (zinc finger MYND-type containing 10)
- GDA (guanine deaminase)
- PTPRH (protein tyrosine phosphatase receptor type H)
- TMEM235 (transmembrane protein 235)
- PARP3 (poly(ADP-ribose) polymerase family member 3)
- PRAP1 (proline rich acidic protein 1)
- SLC46A3 (solute carrier family 46 member 3)
- SLC25A41 (solute carrier family 25 member 41)
- SPINK13 (serine peptidase inhibitor Kazal type 13)
- LOC105378220
- PNLDC1 (PARN like ribonuclease domain containing exonuclease 1)
- PRELP (proline and arginine rich end leucine rich repeat protein)
- DCST1 (DC-STAMP domain containing 1)
- IGFL3 (IGF like family member 3)
- FOXG1 (forkhead box G1)
- SDSL (serine dehydratase like)
- LRRC73 (leucine rich repeat containing 73)
- CDH10 (cadherin 10)
- KLK4 (kallikrein related peptidase 4)
- LOC107986837 (uncharacterized LOC107986837)
- PCDHGA9 (protocadherin gamma subfamily A, 9)
- GIPC3 (GIPC PDZ domain containing family member 3)
- CDNF (cerebral dopamine neurotrophic factor)
- EFCC1 (EF-hand and coiled-coil domain containing 1)
- NT5C1B (5'-nucleotidase, cytosolic IB)
- CES4A (carboxylesterase 4A)
- MZB1 (marginal zone B and B1 cell specific protein)
- ARFGEF3 (ARFGEF family member 3)
- C3orf18 (chromosome 3 open reading frame 18)
- MATN4 (matrilin 4)
- DACT2 (dishevelled binding antagonist of beta catenin 2)
- ATP5PB (ATP synthase peripheral stalk-membrane subunit b)
- XKR5 (XK related 5)
- SPATA32 (spermatogenesis associated 32)
- P4HTM (prolyl 4-hydroxylase, transmembrane)
- LAMA4 (laminin subunit alpha 4)
- IFNGR1 (interferon gamma receptor 1)
- INHBE (inhibin subunit beta E)
- TARS2 (threonyl-tRNA synthetase 2, mitochondrial)
- HPCA (hippocalcin)
- HUNK (hormonally up-regulated Neu-associated kinase)
- EGFR (epidermal growth factor receptor)
- CYTH2 (cytohesin 2)
- NCR1 (natural cytotoxicity triggering receptor 1)
- MAF1 (MAF1 negative regulator of RNA polymerase III)
- DNAH17 (dynein axonemal heavy chain 17)
- PHF2 (PHD finger protein 2)
- KNDC1 (kinase non-catalytic C-lobe domain containing 1)
- LIG3 (DNA ligase 3)
- POLR3B (RNA polymerase III subunit B)
- G3BP2 (G3BP stress granule assembly factor 2)
- ST6GAL2 (ST6 beta-galactoside alpha-2,6-sialyltransferase 2)
- ZC3H12A (zinc finger CCCH-type containing 12A)
- SAMD1 (sterile alpha motif domain containing 1)
- ST8SIA2 (ST8 alpha-N-acetyl-neuraminide alpha-2,8-sialyltransferase 2)
- FXYD2 (FXYD domain containing ion transport regulator 2)
- TMBIM4 (transmembrane BAX inhibitor motif containing 4)
- DHX8 (DEAH-box helicase 8)
- FAM110D (family with sequence similarity 110 member D)
- ABLIM2 (actin binding LIM protein family member 2)
- CD52 (CD52 molecule)
- AMH (anti-Mullerian hormone)
- BOK (BCL2 family apoptosis regulator BOK)
- MISP3 (MISP family member 3)
- FOXO6 (forkhead box O6)
- KHSRP (KH-type splicing regulatory protein)
- SEZ6L (seizure related 6 homolog like)
- TRAF7 (TNF receptor associated factor 7)
- KIAA0319 (KIAA0319)
- PSMD4 (proteasome 26S subunit ubiquitin receptor, non-ATPase 4)
- ARID2 (AT-rich interaction domain 2)
- LRCH1 (leucine rich repeats and calponin homology domain containing 1)
- INTS12 (integrator complex subunit 12)
- WNT4 (Wnt family member 4)
- CCDC152 (coiled-coil domain containing 152)
- SH3GL2 (SH3 domain containing GRB2 like 2, endophilin A1)
- CDH7 (cadherin 7)
- ALKBH6 (alkB homolog 6, nucleotide demethylase)
- MYO18B (myosin XVIIIB)
- PLEKHD1 (pleckstrin homology and coiled-coil domain containing D1)
- NR1I2 (nuclear receptor subfamily 1 group I member 2)
- KLHDC8A (kelch domain containing 8A)
- GET4 (guided entry of tail-anchored proteins factor 4)
- CEL (carboxyl ester lipase)
- ELFN2 (extracellular leucine rich repeat and fibronectin type III domain containing 2)
- CBX4 (chromobox 4)
- NSUN4 (NOP2/Sun RNA methyltransferase 4)
- TDRD7 (tudor domain containing 7)
- PLEKHA1 (pleckstrin homology domain containing A1)
- TRPM3 (transient receptor potential cation channel subfamily M member 3)
- SLC3A1 (solute carrier family 3 member 1)
- DNAAF19 (dynein axonemal assembly factor 19)
- PCDHGA7 (protocadherin gamma subfamily A, 7)
- MAP4K5 (mitogen-activated protein kinase kinase kinase kinase 5)
- MAPK14 (mitogen-activated protein kinase 14)
- CALHM2 (calcium homeostasis modulator family member 2)
- SENP3 (SUMO specific peptidase 3)
- FBXO36 (F-box protein 36)
- C5 (complement C5)

Set: FAM3A
family with sequence similarity 3, member A. This gene encodes a cytokine-like protein. The expression of this gene may be regulated by peroxisome proliferator-activated receptor gamma, and the encoded protein may be involved in the regulation of glucose and lipid metabolism. Alternative splicing results in multiple transcript variants. [provided by RefSeq, Aug 2013] (NCBI Entrez Gene Database, 60343)
